Dysregulation Host Papillomavirus Mmupv1 GSE136647 1
Mus musculus, Enrichr library RNAseq Automatic GEO Signatures Mouse

Study: GSE136647
Set type: genes differentially expressed between conditions of a GEO RNA-seq study

Up-regulated or higher (250):
Lrrc8e, Ppp1r14b, Ssr4, Rab25, Ppp2r1a, Rptn, Tmem79, Fam162a, Cdc20, Ldha, Epn3, Il36a, Rpl10a, Rpl21, Uqcrc1, Rtkn, Fabp5, BC100530, Zbtb7c, Krt6a, Eno1b, Sack1f, H4c11, Rpl35a, Ndufa11,
Nme1, Psrc1, Tufm, Scd2, Psmb5, Fem1a, Cers3, Higd1a, Lce3f, Slc25a39, Rplp0-ps1, Eif3i, Atp6v1b2, Pla2g4b, Gsto1, H2az1, Psmb4, Ahcyl, H3c3, Nop56, Serpinb12, Psat1, Rnh1, Klk9, Surf4,
Eif5a, Rpl8, Snrpa, Slc25a3, Ipo5, Rpl35a-ps6, Rpl38, Hbs1l, Atp5f1b, Krt16, Abcb8, Galnt6, Tmem125, Csta1, Gm10123, Gm13394, Atp5mc3, S100a16, C1qtnf12, Cad, Ndufb11, Pgam1, Rps2-ps10, Gm8210, Rpl27a,
RP23-179K7.3, Nubp1, Nqo1, Pgls, Pla2g4e, Rps8, Aqp3, Naa10, Grpel1, Slc25a13, Ppan, Rps7-ps3, Asns, Scand1, Lrrfip1, Aen, Nsun2, Gjb6, H4c3, Atp6v0b, Smpdl3b, Gars1, Uck2, Mknk2, Uqcrq,
H4c18, Aldh1a3, Gm13841, Gnl3, Ampd3, Slc2a1, Krt17, Plk2, Mrpl36, Tgm5, Rps10, Cemip, Tkt, Sprr2h, Rpl35a-ps2, Rpl18, Ubc, Pkp3, Rpl15, Gart, H4c12, Klk13, Eno1, Pmm1, Mars1,
Serpinb11, Chchd2, Tmem147, Rpl34, Gm10243, Txn1, H3c11, Bdh1, Rpl35a-ps3, Eef1g, Ddit4, H3c6, Ugcg, Dnase1l2, Usp5, Grap, Aprt, Slc25a11, Uqcr11, Rps9, Rpl6, Pebp1, Ndufa7, Rps14, Impdh2,
Rps15, Rpl28-ps1, Trex2, Rack1, Psmb3, Cwh43, Gm5478, Pgk1, Rpl9, Sprr1b, Rpl41, Hspbp1, Cct2, Rps21, Mif, Cysrt1, Rpl7a, Pfkl, Cox8a, H4c8, Syngr2, Cox7c, Rpl27-ps3, Rpl39, Cdc34,
Cyc1, Pkm, Rps23, Klk8, H2bc12, Rpl35a-ps4, Ak2, Rps16-ps2, Napa, Atp5po, Pes1, Fscn1, Rps23-ps1, Sfxn1, Aldh3b2, Sdhd, Rps12-ps3, Zdhhc13, H2ax, Rps6, Tubb3, Bop1, Rps11, Ada, Nkpd1,
Gm7336, Fhl2, H2bc8, Eef1b2, Rps18-ps6, Uqcrfs1, Akr1b8, Cct4, Plcd1, Uqcr10, H4c1, Phb2, Sat1, Mdh1, Rhod, Rps27, Amd1, H1f2, Nop2, Hopx, Ddx21, Polr1a, Gm10275, Lypla2, H4c6,
Rplp1, Thop1, Hip1r, Eif3b, Ripk4, Tmem40, Teddm3, Rps13, Zfas1, Rpl13a, Hadh, Stfa3, Nup210, Rpl37a, Krt6b, Lrfn4, Crct1, Rpl10-ps3, Gm10175, Eif4a-ps4, Rps5, Micos13, Tfdp1, Rps19, Rbp2

Down-regulated or lower (250):
2510009E07Rik, 9930111J21Rik2, Aadacl2fm1, Abcc5, AC132444.6, Acan, Ackr3, Ackr4, Actn3, Adam19, Adam22, Adam23, Adamts14, Adamts5, Add3, Aebp1, AI607873, Akap12, Antxr1, Antxr2, Ap1s3, Arhgef26, Arhgef6, Bicc1, Bmp5,
C1ra, C1s1, C3ar1, Cacna1e, Camk1, Cblb, Cbx6, Ccdc141, Ccdc3, Ccdc82, Ccl9, Ccn2, Ccr2, Cd163, Cd209b, Cd209d, Cd33, Cd47, Cd55, Cd74, Cdh11, Cdk14, Cdon, Cfb, Chad,
Clca2, Clca3a2, Clec3a, Clmp, Cma1, Cnmd, Col27a1, Col8a1, Col8a2, Colec12, Corin, Cpq, Cpxm2, Creb3l1, Crispld1, Csf1, Csf1r, Cttnbp2, Cyp1b1, Cyp4v3, Cysltr1, Cytl1, Dab2, Disp1, Dkk2,
Ebf1, Ecm2, Ednra, Hlf, Epb41l2, F830045P16Rik, Fat4, Fbln5, Fbln7, Fcgbp, Fcgrt, Fgf14, Fgf2, Fgl2, Fkbp7, Fli1, Fmod, Fndc3b, G0s2, Galnt15, Gdpd2, Ghr, Gm12435, Gm17131, Gm17132,
Gm21092, GM21962, Gm37102, Gm8925, Gna14, Gnaz, Gng2, Gpc3, Gpc6, Gucy1a1, Gxylt1, H2-Aa, H2-Ab1, H2-Eb1, H2-M5, Hddc3, Herc6, Hnrnph3, Hoxa2, Hpgds, Hsd17b11, Hspa12a, Igf2, Il16, Il6st,
Ildr2, Inpp1, Irs1, Itgbl1, Jcad, Kank2, Kctd12, Kmt2e, Laptm5, Ldb2, Ldlrad4, Lenep, Lgmn, Lgr6, Lox, Loxl4, Lrrc17, Maf, Man1c1, Mcc, Mef2a, Meis1, Mgl2, Mmp2, Mmrn1,
Mobp, Ms4a2, Ms4a6c, Nbea, Ncoa7, Nfia, Niban1, Nkain3, Npr2, Npr3, Nr3c1, Nuak1, Nynrin, Olfml2b, Olfml3, Omd, Opcml, Ophn1, Optc, Paqr7, Pcdh18, Pcolce, Penk, Phactr2, Phf21a,
Pid1, Pik3r5, Plcl1, Plin4, Plpp3, Pltp, Plxna4, Poglut3, Postn, Ppp1r1b, Prrx1, Ptpn21, Rbms3, Reck, Reln, Rftn2, Rassf4, Rorb, S100b, Samd9l, Scai, Scd1, Sectm1a, Selenop, Sema3d,
Sema6a, Septin3, Sestd1, Sgce, Skint10, Skint6, Slc24a3, Slc9a9, Slfn5, Sncg, Sned1, Snx30, Sorbs3, Sox6, Sparcl1, Srcin1, Srgap3, St3gal1, Stard8, Stmn2, Stxbp6, Susd5, Syt13, Tacc1, Tcaf1,
Tgfb1i1, Tgfbr3, Timp2, Timp3, Tlx1, Tmed2b, Tmem26, Tmod2, Tnfrsf11a, Trim2, Trp53bp2, Tspan8, Txnip, Veph1, Wipf1, Zbtb20, Zcchc24, Zeb2, Zfhx4, Zfp36l1, Zfp457, Zfp462, Zfp521, Zmat1, Zrsr2-ps1
